Gene set: LJP009 HT29 24H-ON-01910-10
Species: Homo sapiens
Database: Enrichr library LINCS L1000 Chem Pert
Set type: genes differentially expressed after treatment with a drug or compound
Resource: https://clue.io/

Up-regulated or higher (58):
- SCGB2A2 (secretoglobin family 2A member 2)
- PAN2 (poly(A) specific ribonuclease subunit PAN2)
- FSTL1 (follistatin like 1)
- C6orf62 (chromosome 6 open reading frame 62)
- TBC1D9B (TBC1 domain family member 9B)
- ACOT9 (acyl-CoA thioesterase 9)
- PCDH9 (protocadherin 9)
- GAL (galanin and GMAP prepropeptide)
- KRT18 (keratin 18)
- LRRFIP1 (LRR binding FLII interacting protein 1)
- SFTPC (surfactant protein C)
- MT1X (metallothionein 1X)
- BASP1 (brain abundant membrane attached signal protein 1)
- MACF1 (microtubule actin crosslinking factor 1)
- IGF2BP3 (insulin like growth factor 2 mRNA binding protein 3)
- OXTR (oxytocin receptor)
- APOD (apolipoprotein D)
- LDLR (low density lipoprotein receptor)
- COL11A1 (collagen type XI alpha 1 chain)
- SCD (stearoyl-CoA desaturase)
- SPOCK1 (SPARC (osteonectin), cwcv and kazal like domains proteoglycan 1)
- CRIM1 (cysteine rich transmembrane BMP regulator 1)
- IKZF1 (IKAROS family zinc finger 1)
- MICB (MHC class I polypeptide-related sequence B)
- DST (dystonin)
- DENND5A (DENN domain containing 5A)
- COL4A2 (collagen type IV alpha 2 chain)
- GADD45B (growth arrest and DNA damage inducible beta)
- MT1H (metallothionein 1H)
- KIF14 (kinesin family member 14)
- CAV1 (caveolin 1)
- CCN2 (cellular communication network factor 2)
- ACSL3 (acyl-CoA synthetase long chain family member 3)
- CAV2 (caveolin 2)
- MXRA7 (matrix remodeling associated 7)
- DIO2 (iodothyronine deiodinase 2)
- CIAO3 (cytosolic iron-sulfur assembly component 3)
- STOM (stomatin)
- CD55 (CD55 molecule (Cromer blood group))
- LAMA3 (laminin subunit alpha 3)
- AKAP12 (A-kinase anchoring protein 12)
- PXDN (peroxidasin)
- VAV3 (vav guanine nucleotide exchange factor 3)
- CCN1 (cellular communication network factor 1)
- MT2A (metallothionein 2A)
- SORL1 (sortilin related receptor 1)
- HOPX (HOP homeobox)
- AMDHD2 (amidohydrolase domain containing 2)
- MT1HL1 (metallothionein 1H like 1)
- AXIN1 (axin 1)
- DNAJC6 (DnaJ heat shock protein family (Hsp40) member C6)
- TFPI (tissue factor pathway inhibitor)
- STAR (steroidogenic acute regulatory protein)
- RUBCNL (rubicon like autophagy enhancer)
- IGFBP7 (insulin like growth factor binding protein 7)
- FOSL1 (FOS like 1, AP-1 transcription factor subunit)
- SAT1 (spermidine/spermine N1-acetyltransferase 1)
- CASP10 (caspase 10)

Down-regulated or lower (70):
ADGRE5 AKR1B10 ALDH2 AOC1 ARPP19 ARPP21 ATP1B1 ATP2C1 CCN3 CCNG2 CDK1 CPE CRYAB CXCL12 DEPP1 DNAJB1 DUSP6 EFNB2 EMX2 FAM13A FIS1 FOXG1 GPX3 GUCY1B1 HES1
HILPDA HLA-DQA1 HLA-DQB1 HOXA10 HPGD HSPA1A IMPA2 LOC339290 LPL LTBP3 LXN MANSC1 MAPK1 MDK MME MSRA MTHFD2 NET1 PCLAF PDZRN3 PEG10 PMM1 PTP4A3 QPCT RGS2
RNASE4 RNMT ROBO1 SEL1L3 SELENOP SERPINA1 TCN1 TESC TFPI2 TMED2 TNFAIP2 TNNC1 TOMM70 TOP2A TTN TYMS UBE2A UBE2C WFDC2 ZFAND5
